# Procainamide (hydrochloride)_AsPC-1

Organism: Homo sapiens
Source: Harmonizome dataset Tahoe Therapeutics Tahoe 100M Perturbation Atlas
Set type: drug perturbation
Association: gene-drug perturbation associations by differential expression of gene following drug perturbation
Measurement: gene expression by RNA-seq

Procainamide (hydrochloride) perturbation in AsPC-1 cell line (Tahoe Therapeutics)

Increased expression (100):
AKAP12, PSD3, BAIAP2L1, ITGA6, EPS8, LMTK2, SLC20A1, ITPRID2, PTMA, B4GALT5, SPTBN1, EZR, NEK7, ARHGAP42, PABPC1, ADAM9, YWHAZ, TSC22D2, CDH17, GAPDH, ITGB1, VIM, ARL6IP1, ERRFI1, RICTOR,
POTEF, FNDC3B, TOP1, SQSTM1, ZEB1, UACA, JMJD1C, NAMPT, FGD4, PTPRR, PPARG, SMAD3, RTN4, SLMAP, GPRC5A, ACTG1, ERO1A, MED13L, FOSL1, ARHGAP26, PPP2R2A, NCOA3, XPO1, TRA2A, OGA,
EMP1, ASPH, BHLHE40, KDM3A, VCL, S100A10, CAB39, SERPINE2, NOS1AP, FGD6, EIF1, DSG2, VCAN, MYOF, EPCAM, KCNK1, DSTN, PLEKHA1, ANLN, BZW1, ZNF292, KCMF1, LDHA, CD2AP, CDC42SE2,
CAPN2, LMO7, RNF145, LOC112694756, TBC1D8, SEPTIN7, DCBLD2, PLAUR, ARHGAP5, MATR3, SLTM, PCBP2, SDC4, PON2, OSBPL3, SERTAD2, FOXO3, UBR5, RAD21, AP3S1, TES, SPAG9, AHNAK, MYO6, GLS2

Decreased expression (100):
DHRS9 LAMB3 ZSWIM6 SACK1A RABGEF1 PMM2 GBE1 KLK10 HERC4 PPARD F3 EXT1 MCL1 THSD4 CLMP HDAC9 SLC35F3 ZCCHC7 RASAL2 PDXDC1 TRRAP EGR1 CALM2 NDRG1 MXD1
MAP4K4 BLZF1 INPP4B BMP6 MSN PARD3 TXNRD1 INTS6 PIP4K2A HSP90AA1 DDX60L HMGA2 SEC31A PDLIM5 ZHX2 FUT8 IMMP2L UBAP2 ABL2 TXNIP AK1 DIAPH2 HIVEP2 TGFA ABTB3
TTC3 GREB1L PITPNC1 USP34 FBXO11 SND1 RAB7A SETX DIAPH1 FMNL2 CALU UBE2H SMC3 HM13 SEC24A SP100 RAB2A SIPA1L1 SPDYA TRIP12 NABP1 CDK13 ARHGEF10 CAP1 ITGA2
RNF213 SVIL LARP4B SEC23IP MAML2 COPA ARF4 AHRR DENND2C GFPT1 BMAL2 SEC16A SRRM2 OGDH RAD51B EFNB2 LPP APLP2 LAMC2 PICALM ANTXR2 XRCC5 MYO5B ZNF83 AKAP9
